Set: AE-66-YB82_0.01uM
Species: Homo sapiens
Database: Harmonizome dataset NIBR DRUG-seq U2OS MoA Box Gene Expression Profiles
Description: Dose=0.01uM, 1-N,4-N-bis[4-[[amino-[(3,5-diamino-6-chloropyrazine-2-carbonyl)amino]methylidene]amino]butyl]benzene-1,4-dicarboxamide, Epithelial Sodium Channels (ENaC) Blockers targeting SCNN1A (Novartis, 24739761)
Link: https://pubchem.ncbi.nlm.nih.gov/compound/24739761
Set type: drug perturbation
Association: gene-drug perturbation associations by differential expression of gene following drug perturbation
Measurement: gene expression by RNA-seq

Increased expression (109):
- S100A9 (S100 calcium binding protein A9)
- MT1E (metallothionein 1E)
- NDUFA11 (NADH:ubiquinone oxidoreductase subunit A11)
- RPLP2 (ribosomal protein lateral stalk subunit P2)
- RPS14 (ribosomal protein S14)
- GSTP1 (glutathione S-transferase pi 1)
- UQCR10 (ubiquinol-cytochrome c reductase, complex III subunit X)
- RPLP1 (ribosomal protein lateral stalk subunit P1)
- S100A2 (S100 calcium binding protein A2)
- S100A6 (S100 calcium binding protein A6)
- RPL41 (ribosomal protein L41)
- RPL18 (ribosomal protein L18)
- PHPT1 (phosphohistidine phosphatase 1)
- LGALS1 (galectin 1)
- PSMB6 (proteasome 20S subunit beta 6)
- MRPL13 (mitochondrial ribosomal protein L13)
- RPL35 (ribosomal protein L35)
- COX4I1 (cytochrome c oxidase subunit 4I1)
- COX5B (cytochrome c oxidase subunit 5B)
- RPS19 (ribosomal protein S19)
- RPL18A (ribosomal protein L18a)
- FAU (FAU ubiquitin like and ribosomal protein S30 fusion)
- RPS9 (ribosomal protein S9)
- COX6B1 (cytochrome c oxidase subunit 6B1)
- MZT2B (mitotic spindle organizing protein 2B)
- TBCB (tubulin folding cofactor B)
- RPS27 (ribosomal protein S27)
- TMEM9 (transmembrane protein 9)
- MZT2A (mitotic spindle organizing protein 2A)
- RPS15A (ribosomal protein S15a)
- RPS10-NUDT3 (RPS10-NUDT3 readthrough)
- GPX4 (glutathione peroxidase 4)
- BLVRB (biliverdin reductase B)
- RPS5 (ribosomal protein S5)
- RPL28 (ribosomal protein L28)
- ATOX1 (antioxidant 1 copper chaperone)
- SERF2 (small EDRK-rich factor 2)
- PSMB3 (proteasome 20S subunit beta 3)
- NDUFA13 (NADH:ubiquinone oxidoreductase subunit A13)
- RPSA (ribosomal protein SA)
- ROMO1 (reactive oxygen species modulator 1)
- CIAO2B (cytosolic iron-sulfur assembly component 2B)
- VPS28 (VPS28 subunit of ESCRT-I)
- SSR4 (signal sequence receptor subunit 4)
- RPS3 (ribosomal protein S3)
- PNKD (PNKD metallo-beta-lactamase domain containing)
- NDUFS7 (NADH:ubiquinone oxidoreductase core subunit S7)
- TMEM258 (transmembrane protein 258)
- UBB (ubiquitin B)
- RNF181 (ring finger protein 181)
- LSM7 (LSM7 homolog, U6 small nuclear RNA and mRNA degradation associated)
- NAA10 (N-alpha-acetyltransferase 10, NatA catalytic subunit)
- GUK1 (guanylate kinase 1)
- RPL8 (ribosomal protein L8)
- C19orf33 (chromosome 19 open reading frame 33)
- NAA38 (N-alpha-acetyltransferase 38, NatC auxiliary subunit)
- RPL37A (ribosomal protein L37a)
- RPS2 (ribosomal protein S2)
- CHURC1-FNTB (CHURC1-FNTB readthrough)
- UBA52 (ubiquitin A-52 residue ribosomal protein fusion product 1)
- NDUFS8 (NADH:ubiquinone oxidoreductase core subunit S8)
- C12orf57 (chromosome 12 open reading frame 57)
- LAGE3 (L antigen family member 3)
- RPS10 (ribosomal protein S10)
- NME1-NME2 (NME1-NME2 readthrough)
- NDUFB11 (NADH:ubiquinone oxidoreductase subunit B11)
- RPL15 (ribosomal protein L15)
- CISD3 (CDGSH iron sulfur domain 3)
- UBC (ubiquitin C)
- UBL5 (ubiquitin like 5)
- RPL37 (ribosomal protein L37)
- TMEM256 (transmembrane protein 256)
- COX6A1 (cytochrome c oxidase subunit 6A1)
- RPL29 (ribosomal protein L29)
- COX7A2 (cytochrome c oxidase subunit 7A2)
- RPL36 (ribosomal protein L36)
- FAHD2B (fumarylacetoacetate hydrolase domain containing 2B)
- MRPL24 (mitochondrial ribosomal protein L24)
- RPS15 (ribosomal protein S15)
- TMEM151B (transmembrane protein 151B)
- UQCC2 (ubiquinol-cytochrome c reductase complex assembly factor 2)
- ERGIC3 (ERGIC and golgi 3)
- PFDN5 (prefoldin subunit 5)
- TMSB10 (thymosin beta 10)
- COX8A (cytochrome c oxidase subunit 8A)
- CHLSN (cholesin)
- IFITM3 (interferon induced transmembrane protein 3)
- BLOC1S1 (biogenesis of lysosomal organelles complex 1 subunit 1)
- TAF10 (TATA-box binding protein associated factor 10)
- FTL (ferritin light chain)
- ZNHIT1 (zinc finger HIT-type containing 1)
- EMC6 (ER membrane protein complex subunit 6)
- RPL39 (ribosomal protein L39)
- UXT (ubiquitously expressed prefoldin like chaperone)
- SCAND1 (SCAN domain containing 1)
- LAMTOR1 (late endosomal/lysosomal adaptor, MAPK and MTOR activator 1)
- NDUFB7 (NADH:ubiquinone oxidoreductase subunit B7)
- NDUFB9 (NADH:ubiquinone oxidoreductase subunit B9)
- OAZ1 (ornithine decarboxylase antizyme 1)
- NME1 (NME/NM23 nucleoside diphosphate kinase 1)
- OST4 (oligosaccharyltransferase complex subunit 4, non-catalytic)
- NDUFC2 (NADH:ubiquinone oxidoreductase subunit C2)
- METRN (meteorin, glial cell differentiation regulator)
- PPP1R14B (protein phosphatase 1 regulatory inhibitor subunit 14B)
- DGCR6L (DiGeorge syndrome critical region gene 6 like)
- POLR2L (RNA polymerase II, I and III subunit L)
- CENPX (centromere protein X)
- SELENOW (selenoprotein W)
- RPL13A (ribosomal protein L13a)

Decreased expression (26):
MCM3 SERPINE1 RAB7A KLK6 NFKBIA HNRNPA2B1 CDC6 RBPJ KRIT1 KTN1 RXYLT1 COL1A1 NDN HNRNPD SYNJ2BP MAGEA4 KPNB1 ALDH9A1 LAPTM4B NFYC RRM2 SFTPA2 CAPN2 XPO1 STAMBP
AFG3L2
